CPC009 PC3 24H-BRD-K66909449-10.0
Homo sapiens, Enrichr library LINCS L1000 Chem Pert

Set type: genes differentially expressed after treatment with a drug or compound
Resource: https://clue.io/

Up-regulated or higher (20):
AAGAB, ABHD6, ADH5, APOC4, ART3, ASMTL, B4GALT1, BCL2L10, BCR, CFAP68, CHL1, DDX19A, DOCK9, GADD45B, GRTP1, GYS1, KCNJ12, MLEC, NKAPD1, ZNF287

Down-regulated or lower (15):
- C6orf62 (chromosome 6 open reading frame 62)
- BNIP3 (BCL2 interacting protein 3)
- TAF6 (TATA-box binding protein associated factor 6)
- RPA1 (replication protein A1)
- LHX1 (LIM homeobox 1)
- DDX5 (DEAD-box helicase 5)
- RREB1 (ras responsive element binding protein 1)
- CCDC25 (coiled-coil domain containing 25)
- KRT31 (keratin 31)
- NPAS2 (neuronal PAS domain protein 2)
- APOE (apolipoprotein E)
- ACSBG1 (acyl-CoA synthetase bubblegum family member 1)
- CNOT4 (CCR4-NOT transcription complex subunit 4)
- ZKSCAN5 (zinc finger with KRAB and SCAN domains 5)
- RELB (RELB proto-oncogene, NF-kB subunit)
